Organism: Homo sapiens
Source: Enrichr library Old CMAP
Set type: genes differentially expressed after treatment with a drug or compound
Resource: http://www.broadinstitute.org/cmap/

Up-regulated or higher (100):
- ASTN2 (astrotactin 2)
- TNIK (TRAF2 and NCK interacting kinase)
- LOC100129250
- B3GAT3 (beta-1,3-glucuronyltransferase 3)
- TADA3 (transcriptional adaptor 3)
- SGCB (sarcoglycan beta)
- CTRC (chymotrypsin C)
- STRN3 (striatin 3)
- PAK6 (p21 (RAC1) activated kinase 6)
- MUC1 (mucin 1, cell surface associated)
- NIPAL2 (NIPA like domain containing 2)
- GSK3A (glycogen synthase kinase 3 alpha)
- TNFRSF25 (TNF receptor superfamily member 25)
- PPP5C (protein phosphatase 5 catalytic subunit)
- ABL2 (ABL proto-oncogene 2, non-receptor tyrosine kinase)
- CACNA2D2 (calcium voltage-gated channel auxiliary subunit alpha2delta 2)
- ABHD17B (abhydrolase domain containing 17B, depalmitoylase)
- RAB11FIP3 (RAB11 family interacting protein 3)
- ARMC9 (armadillo repeat containing 9)
- BLTP1 (bridge-like lipid transfer protein family member 1)
- CSNK1G1 (casein kinase 1 gamma 1)
- RSU1 (Ras suppressor protein 1)
- EIF4EBP2 (eukaryotic translation initiation factor 4E binding protein 2)
- MRC2 (mannose receptor C-type 2)
- ADGRA2 (adhesion G protein-coupled receptor A2)
- FLI1 (Fli-1 proto-oncogene, ETS transcription factor)
- OVOL2 (ovo like zinc finger 2)
- NT5M (5',3'-nucleotidase, mitochondrial)
- CA5BP1 (carbonic anhydrase 5B pseudogene 1)
- EGFR (epidermal growth factor receptor)
- ANKRD26 (ankyrin repeat domain 26)
- PRAF2 (PRA1 domain family member 2)
- SCAI (suppressor of cancer cell invasion)
- FGL1 (fibrinogen like 1)
- SLC25A37 (solute carrier family 25 member 37)
- IL17RA (interleukin 17 receptor A)
- DCTN1 (dynactin subunit 1)
- NR4A2 (nuclear receptor subfamily 4 group A member 2)
- TAPBP (TAP binding protein)
- CRY2 (cryptochrome circadian regulator 2)
- ERG28 (ergosterol biosynthesis 28 homolog)
- CDC25C (cell division cycle 25C)
- PNPLA4 (patatin like domain 4, phospholipase and triacylglycerol lipase)
- H2AC4 (H2A clustered histone 4)
- DIMT1 (DIM1 rRNA methyltransferase and ribosome maturation factor)
- STAG3L4 (STAG3 cohesin complex component like 4 (pseudogene))
- SPTB (spectrin beta, erythrocytic)
- TTC38 (tetratricopeptide repeat domain 38)
- TRIM29 (tripartite motif containing 29)
- IRS2 (insulin receptor substrate 2)
- SNAPC5 (small nuclear RNA activating complex polypeptide 5)
- SEC14L4 (SEC14 like lipid binding 4)
- BRD4 (bromodomain containing 4)
- CXCL3 (C-X-C motif chemokine ligand 3)
- PEX5 (peroxisomal biogenesis factor 5)
- PIDD1 (p53-induced death domain protein 1)
- RUNX1 (RUNX family transcription factor 1)
- CCNJ (cyclin J)
- ZDHHC14 (zDHHC palmitoyltransferase 14)
- UNC45A (unc-45 myosin chaperone A)
- CASP10 (caspase 10)
- CHST5 (carbohydrate sulfotransferase 5)
- CSPG5 (chondroitin sulfate proteoglycan 5)
- PKD1L1-AS1 (PKD1L1 antisense RNA 1)
- CEP68 (centrosomal protein 68)
- SMYD2 (SET and MYND domain containing 2)
- DNAJB4 (DnaJ heat shock protein family (Hsp40) member B4)
- AFG2B (AAA ATPase AFG2B)
- TUBA3C (tubulin alpha 3c)
- KCNJ1 (potassium inwardly rectifying channel subfamily J member 1)
- KDM5C (lysine demethylase 5C)
- ATAD2B (ATPase family AAA domain containing 2B)
- RAB36 (RAB36, member RAS oncogene family)
- FCHO1 (FCH and mu domain containing endocytic adaptor 1)
- UNC93B1 (unc-93B1 regulator of TLR signaling)
- SLC22A1 (solute carrier family 22 member 1)
- SLC17A5 (solute carrier family 17 member 5)
- CDKN1A (cyclin dependent kinase inhibitor 1A)
- STOM (stomatin)
- GOLGA1 (golgin A1)
- INO80B (INO80 complex subunit B)
- PEX26 (peroxisomal biogenesis factor 26)
- SEC24D (SEC24 homolog D, COPII component)
- CDT1 (chromatin licensing and DNA replication factor 1)
- C1orf56 (chromosome 1 open reading frame 56)
- PIP5K1A (phosphatidylinositol-4-phosphate 5-kinase type 1 alpha)
- PKD1 (polycystin 1, transient receptor potential channel interacting)
- FGF13 (fibroblast growth factor 13)
- NOP14-AS1 (NOP14 antisense RNA 1)
- PPP6R2 (protein phosphatase 6 regulatory subunit 2)
- RAB3A (RAB3A, member RAS oncogene family)
- ALAD (aminolevulinate dehydratase)
- SETD1A (SET domain containing 1A, histone lysine methyltransferase)
- WDR25 (WD repeat domain 25)
- MLL4
- SGSM3 (small G protein signaling modulator 3)
- DTNA (dystrobrevin alpha)
- NUDCD3 (NudC domain containing 3)
- GM2A (ganglioside GM2 activator)
- CFLAR (CASP8 and FADD like apoptosis regulator)

Down-regulated or lower (100):
CD70, ZNF273, UGGT2, SLC31A2, SNTA1, TSKU, SNX24, FIP1L1, PCK2, CUL9, DYNC1I1, USP6NL, RESF1, FAM193B, LPAR6, PPP2R2D, H1-4, DRC8, RPL13P5, PHKG2, ZSCAN16, CRYL1, AGO3, HSD17B14, AFAP1,
EDC3, METTL4, BCL2L2, STAP2, EPS8L2, SMU1, NUDT6, FBXO46, DOCK1, CTNNBL1, MINDY3, ADCY7, GNL1, DDB1, TOP6BL, INF2, DENND1A, LHX6, TAB1, SLC12A8, TUBGCP5, TRPM2, NFKBIE, SEMA3A, PID1,
TIGD6, TNS2, ASB7, ST6GALNAC2, SDC3, PTGER2, HOXC8, PEX13, SH3BGR, KPTN, DCAF13, CHAC1, BCKDHB, MCM9, UBXN8, ERN2, TPST2, MXD3, CDIPT, TNFSF13, TAGLN3, CLDN4, USP5, NTSR1, RPL23AP32,
PYCR3, PITPNM1, SALL2, SH2B3, ZNF227, TAF13, NECTIN3, SMG1, PIP5K1C, ABHD8, SND1-IT1, PRICKLE3, PALMD, NDE1, TRIM26, ZNF180, TGS1, MCRS1, CEMIP, NECTIN2, MGA, PTPN6, FPGS, NRGN, XRCC1

Gene set: morantel-7250
